# CPC010 A549 6H-BRD-K27169919-10.0

Organism: Homo sapiens
Source: Enrichr library LINCS L1000 Chem Pert
Set type: genes differentially expressed after treatment with a drug or compound
Resource: https://clue.io/

Up-regulated or higher (86):
- ADRB3 (adrenoceptor beta 3)
- AMZ2 (archaelysin family metallopeptidase 2)
- ARHGDIA (Rho GDP dissociation inhibitor alpha)
- ARID1A (AT-rich interaction domain 1A)
- ASS1 (argininosuccinate synthase 1)
- BCKDK (branched chain keto acid dehydrogenase kinase)
- BCL10 (BCL10 immune signaling adaptor)
- BDH2 (3-hydroxybutyrate dehydrogenase 2)
- BIRC5 (baculoviral IAP repeat containing 5)
- BLK (BLK proto-oncogene, Src family tyrosine kinase)
- BUB1B (BUB1 mitotic checkpoint serine/threonine kinase B)
- CAPRIN2 (caprin family member 2)
- CCDC25 (coiled-coil domain containing 25)
- CD209 (CD209 molecule)
- CDC45 (cell division cycle 45)
- CDH3 (cadherin 3)
- CGA (glycoprotein hormones, alpha polypeptide)
- CLEC1B (C-type lectin domain family 1 member B)
- CLEC4M (C-type lectin domain family 4 member M)
- CNOT3 (CCR4-NOT transcription complex subunit 3)
- CNOT8 (CCR4-NOT transcription complex subunit 8)
- COX7C (cytochrome c oxidase subunit 7C)
- CPA2 (carboxypeptidase A2)
- CRYGC (crystallin gamma C)
- DCLK1 (doublecortin like kinase 1)
- DCUN1D4 (defective in cullin neddylation 1 domain containing 4)
- DDB2 (damage specific DNA binding protein 2)
- DICER1 (dicer 1, ribonuclease III)
- DMD (dystrophin)
- DNAH3 (dynein axonemal heavy chain 3)
- DNAH9 (dynein axonemal heavy chain 9)
- DYNC2LI1 (dynein cytoplasmic 2 light intermediate chain 1)
- EDA2R (ectodysplasin A2 receptor)
- FAM184A (family with sequence similarity 184 member A)
- G6PC2 (glucose-6-phosphatase catalytic subunit 2)
- GPC4 (glypican 4)
- GPR65 (G protein-coupled receptor 65)
- GULP1 (GULP PTB domain containing engulfment adaptor 1)
- HBS1L (HBS1 like translational GTPase)
- HLA-DOA (major histocompatibility complex, class II, DO alpha)
- HLA-DRA (major histocompatibility complex, class II, DR alpha)
- HLTF (helicase like transcription factor)
- HNF4A (hepatocyte nuclear factor 4 alpha)
- HNRNPH2 (heterogeneous nuclear ribonucleoprotein H2)
- HSPG2 (heparan sulfate proteoglycan 2)
- HTR5A (5-hydroxytryptamine receptor 5A)
- IFI44L (interferon induced protein 44 like)
- IGHM (immunoglobulin heavy constant mu)
- KAZALD1 (Kazal type serine peptidase inhibitor domain 1)
- KAZN (kazrin, periplakin interacting protein)
- KIAA0753 (KIAA0753)
- KIF18B (kinesin family member 18B)
- KNL1 (kinetochore scaffold 1)
- LAP3 (leucine aminopeptidase 3)
- LHX1 (LIM homeobox 1)
- LHX2 (LIM homeobox 2)
- LINC00115 (long independently transcribed non-coding RNA 115)
- LYRM1 (LYR motif containing 1)
- MACROH2A1 (macroH2A.1 histone)
- MAGI1 (membrane associated guanylate kinase, WW and PDZ domain containing 1)
- MAGOHB (mago homolog B, exon junction complex subunit)
- MAPRE3 (microtubule associated protein RP/EB family member 3)
- MELK (maternal embryonic leucine zipper kinase)
- MYBL2 (MYB proto-oncogene like 2)
- NPRL3 (NPR3 like, GATOR1 complex subunit)
- NR0B1 (nuclear receptor subfamily 0 group B member 1)
- NR0B2 (nuclear receptor subfamily 0 group B member 2)
- NR3C1 (nuclear receptor subfamily 3 group C member 1)
- NT5C (5', 3'-nucleotidase, cytosolic)
- NUDT7 (nudix hydrolase 7)
- PDE4DIP (phosphodiesterase 4D interacting protein)
- PLXNA1 (plexin A1)
- PMVK (phosphomevalonate kinase)
- PPARG (peroxisome proliferator activated receptor gamma)
- PTK2B (protein tyrosine kinase 2 beta)
- RAB11B (RAB11B, member RAS oncogene family)
- RAP2A (RAP2A, member of RAS oncogene family)
- RGS5 (regulator of G protein signaling 5)
- RPL18 (ribosomal protein L18)
- SIKE1 (suppressor of IKBKE 1)
- SLC22A1 (solute carrier family 22 member 1)
- SLC3A2 (solute carrier family 3 member 2)
- SOX11 (SRY-box transcription factor 11)
- SPINK2 (serine peptidase inhibitor Kazal type 2)
- TCF12 (transcription factor 12)
- ZNF512B (zinc finger protein 512B)

Down-regulated or lower (59):
ACSF2, ADCK2, ALPL, ANGPT2, API5, ASB4, ATXN10, BTBD8, CAPNS1, CCKBR, CD8B, CDH6, CETN2, COPE, CTRB2, DCAF11, GABBR2, GPRASP3, HADH, HDAC6, HTT, IDH3B, IDH3G, IFNGR1, IL1R1,
ITGA5, ITGA6, KLF1, KRT14, KRT8P12, L1CAM, L1TD1, LAMB4, LOC100131298, LOXL3, MPP3, MTMR7, NMT1, PAGR1, PLK1, PSMB10, RBM34, RBPJ, RENBP, RPAIN, RPS10, SASH3, SLC27A3, SLC5A6, SNX11,
SUB1, TCEA2, TIPARP, TLE6, TMEM161A, TSKU, USP6NL, WWC2, XBP1
